Organism: Homo sapiens
Source: Enrichr library LINCS L1000 Chem Pert
Set type: genes differentially expressed after treatment with a drug or compound
Resource: https://clue.io/

Up-regulated or higher (10):
MAT2A, ITGA2B, BNIP3, ANGEL2, PHKA1, USP15, TBC1D1, HUNK, RGS9, CUL9

Down-regulated or lower (12):
GATA4, CGGBP1, CDC45, PLS1, APOE, ERAP1, ATG12, ETS2, ACTB, APOB, PAK4, AURKA

Gene list: CPC007 VCAP 6H-BRD-K70229243-10.0
